ZNF792
Homo sapiens, CM4AI KOLF21J CRISPRi Gene Perturbation Atlas, Harmonizome

Up-regulated genes (224):
BTNL9, MGARP, CIB4, NUDT18, UGT2B4, H4C14, FBXO34, PAGE2B, IHH, APOA5, RAB38, ERAP2, KRT24, TMEM132C, ST6GAL1, CSTL1, WFDC1, CHRNG, SCN2B, OR56A3, UXS1, CAPN14, GLYATL1B, HES4, COXFA4L3,
PCDHA7, CD5, LYZL4, KCNJ2, KNG1, EME2, GK3, BBOX1, SFTA2, NOA1, LRRC63, SNX17, NRIP1, LRRN4, DIO3, DEFB134, SMCP, LMOD3, NR5A1, GLT1D1, ALPG, KHDC1L, PPTC7, SIGLECL1, IL15RA,
SUPT3H, UTS2R, PRDM1, CCDC136, TRIM67, PRSS54, KREMEN2, TRIM26, TEDC1, CALCA, COX4I2, KIF1A, TRPM4, KCNA1, PAGE4, RPL3L, CIDEA, GPD2, SPATA25, DNAJC22, KRT13, RSPH10B, CYP2C19, IQCF1, PIK3CB,
C3orf18, CXCL2, PHOSPHO1, POU4F1, CCN3, PNOC, WFDC5, SP7, ZC3H12D, DCLK3, FABP1, SPAG8, C7orf57, UBA6, TSPAN1, FGF10, MROH2A, TLX2, AVPR1A, IL31RA, PCDHA2, ASPA, IL36R, GABRA6, H3C13,
MAF, VSIG10L2, SEC14L3, GABRR3, PRR29, INSRR, ANXA5, LOXL1, SLC25A34, LYPD3, UCP3, CELA1, CNTN6, CRHBP, CALHM5, PTP4A1, NUMBL, HUS1B, CMPK2, FST, EPPIN, OR52A5, TGM7, GSTT4, TERB1,
CD109, GNAT1, MAP3K9, SIGLEC16, FIBIN, CSF1R, CELA2A, SRPK3, HACD1, BHMT2, THSD8, OR10A3, TBR1, APOD, CFI, SMIM22, SLFN14, DUSP3, KCNE1, ZNF548, MS4A4E, GZMM, CT55, FAM177B, ARGFX,
NECTIN4, KY, H3-5, LRP11, PEX3, NUP42, MPP4, TPD52L2, ORM1, USP18, ANGPTL5, CRYGN, FBXL15, C5orf58, ESAM, OR52N5, CCL5, SKA3, LOC124905976, REL, SIAH3, SERINC2, ZNF92, C4B, PIWIL3,
FADD, C11orf87, RNF133, SMIM30, SUPT7L, AMBP, MSLN, LRRC26, OCM2, TEX35, ACSL5, AKAIN1, NUDT13, EVPLL, IQCB1, LOC124906892, LRRC72, SLC51B, RASAL3, COMMD5, NYX, AARD, TAS2R46, MYF6, GLRA3,
PTPN7, SBSN, APOBEC3H, NOVA1, GBP6, LILRA6, ARHGAP36, HPR, TMEM238L, AKAP11, C2orf66, NMUR2, DUSP6, BTNL2, HMX2, LAMP5, CST7, GATA6, OR4M2, ACSM5, FAIM2, ZBP1, THTPA, DNAAF6
